Screen: Regulators of Hh signaling pathway in NIH 3T3, Sonic hedgehog protein (mouse)
Species: Mus musculus
Database: BioGRID ORCS
Description: The authors screened for genes affecting ciliary Hh signaling using a  a reporter that converts Hh signaling into antibiotic resistance. Genes with a positive CasTLE effect increase Hh pathway signaling while genes with a negative CasTLE effect decrease Hh pathway signaling
Cells: NIH 3T3 (Embryonic Fibroblast Cell Line)
Setup: Ligand Exposure, 5 Days, Sonic hedgehog protein (mouse)
Phenotype: regulation of signal transduction phenotype
Library: Bassik Mouse CRISPR Knockout Library (CRISPRn, knockout, Cas9)
Format: Pool, phenotype screen
Genes scored: 20898
Analysis: CasTLE
Hit criterion: Score.4 (FDR) = 1.0
Study: Breslow DK (2018), PMID 29459677

Hits (472):
Rab34, Dync2h1, Rabl2, Tmem107, Fuz, Ift54, Grk2, Dynll1, B9d2, Ofd1, Kifap3, Ift80, Zfp598, Smo, Ift57, Cep20, Bbs10, Arl3, B9d1, Kif3b, Wdr19, Dync2i2, Dynlt1f, Dynlt1a, Tmem216,
Lcmt1, Flcn, Ift56, Tmem231, Gas1, Dync2li1, Ift20, Med26, Arl6, Vps41, Kif3a, Ift27, Pibf1, Pigv, Dynlt1c, Bbs2, Gli1, Ift81, Tctn2, Mks1, Ift172, Ift122, Ift88, Eloc, Cilk1,
Ift25, Setd1b, Ift38, Mkks, Ttc21b, Bbs5, Lztfl1, Arl13b, Bbs9, Stub1, Evc, Tedc1, Capzb, Tsc2, Evc2, Ubap1, Ift52, Paxip1, Wdr35, Trnau1ap, Gli2, C2cd3, Med25, Ireb2, Cplane2,
Cep83, Kctd10, Cdk20, Rbm45, Cby1, Ascc2, Sap18b, Pdcd10, Ccnt1, Dot1l, Atmin, Vps16, Cplane1, Sgf29, Bbs4, Hgs, Cep19, Cibar1, Cul3, Ift70b, Tedc2, Vps39, Cbfb, Rad21, Rab23,
Sufu, Ppp2r3c, Vdac2, Med7, Ascc3, Mllt3, Trim28, Nosip, Tiprl, Pigm, Gpaa1, Usp5, Cfl1, Gli3, Nf1, Brd9, Mapk14, Bsg, Dnaja2, Pgap2, Pigt, Vps18, Socs3, Cc2d2a, Twist2,
Bloc1s1, Pds5a, Ppp6r3, Chmp5, Mybl2, Bag6, Elof1, Nrp1, Cep44, Fbxo11, Fbxo28, Tctn3, Sclt1, Prpf39, Brd2, Ube2l3, Bmpr1a, Pten, Tubd1, Prdm15, Vps11, Dph1, Ttbk2, Med12, Zswim8,
Nfix, Ube2m, Slc25a51, Nudcd1, Mbnl1, H4c14, Tmem17, Tgif1, Ppp2r2a, Ube2f, Kif7, Ccm2, Cop1, Pagr1a, Irf2bp2, Ift140, Rraga, Xpo7, Sap18, Bbs12, Arl16, Pigk, Ddi2, Prkar1a, Nf2,
Cep76, Cep104, Bbs7, Wdr48, 9330171B17Rik, Drc4, Cand1, Cep43, Wapl, Ap3b1, Cmip, Zfx, Armc9, Ptpn23, Ttc23, Itgb5, Ddx5, Rad54l2, Mylip, Dnajc13, Pmpca, Srsf6, Dcp2, Pkn2, Cep120,
Pds5b, Pigu, Kmt2d, Scrib, Ctcf, Zcrb1, 4933427D14Rik, Ppm1d, Tada2b, Dcaf1, Prim2, Wrap53, Klhl9, U2surp, Naa35, Vps72, Bbs1, Kirrel1, Ints6, Togaram1, Dhx35, Acvr1b, Pfdn5, Elavl1, Ift46,
Kdm3b, Rras2, Txndc15, Dolk, Wdpcp, Tfg, Ints10, Usp10, Fdps, Selenoo, Aip, Lamtor4, Ddx31, Tsen15, Rbx1, Nr2f2, Ints15, H3c14, Wfdc21, Thap12, Katnb1, Hexim1, Rif1, Dph2, Atp2b1,
Irf2bp1, Fancm, Rcc2, 4932442E05Rik, Xrcc4, Trir, Dnajc8, Dele1, Pigf, Urod, Sephs1, Tsen34, Dcp1a, Hbs1l, Sh2b1, Mbtd1, Cers6, Wwtr1, Sin3a, Pa2g4, Ankrd52, Ranbp1, Dcpp2, Taf9, Thap11,
Foxg1, Dda1, Gm1070, Tulp3, Slc25a21, Rbbp4, Xpo5, Tada1, Piga, Foxc2, Dpy30, Amotl2, 1700016D08Rik, Zfp975, Cdc42ep5, Nipbl, Mogs, Dnajc24, Ttc8, Huwe1, Aida, Arglu1, Mtrex, Nek1, Rhox6,
Tube1, Rps18, Mrgbp, Qki, Slmap, Nudcd2, Mdc1, Ube2s, Taf7, Bcl2l1, Epc2, Fasn, Pramel28, Nfatc2, Icmt, Hsp90b1, Nploc4, Med30, Tmem9, Rpap1, Trim24, Prss58, Pole2, Larp7, Tagap1,
Cwc27, Usp8, Pigl, Ptch1, I0C0044D17Rik, Lonp1, Cisd2, Amh, Ezh2, Rbbp5, Lig4, Atp6v1b2, Hdac8, Traf3, Tctn1, Cd36, Pigw, Ift43, Pgp, Med31, Or51b6, Atg12, Obox6, Acin1, Itgav,
BC030500, Hdlbp, Kras, Dph5, Cep295, Chic2, Tax1bp1, Smc3, Bard1, Tyro3, Abi1, Cnot3, Setdb1, Rsu1, Vma21-ps, Rab7, Nme2, Prdx6, Edc4, Nfe2l1, Rhox2a, Lamtor3, Rpe, Speer1f, Adrm1,
Gm20091, Fars2, Mios, Apex1, Numa1, Ppp6c, Ddit3, Wdr24, Gm6465, Dhrs2, Pola1, Mug2, Cnot2, Palb2, Lrrc41, Cdk13, Cpd, Mcl1, Dhx8, Traf2, Rai1, Zfp740, Ppp1r14bl, Furin, Tlk1,
Tmem67, Snf8, Elk3, Mat2a, Pramel57, Tulp4, Vmn2r36, Ncoa4, Tlk2, Bfar, Ddx42, Api5, Usp24, 1700049E17Rik1, Gsk3b, Ssr1, Gabpb1, 4930507D05Rik, Itgb1, Eme1, Cherp, Ccne1, Gzmc, AA386476, Atp5f1b,
Cep162, Inpp5a, Slco1b2, Tlr2, Nr2c2ap, Bcl7a, Apex2, Arhgap5, Cdk2ap1, Vav1, Gins1, Ube2a, Akr1c20, Spen, Trio, Kntc1, Tomm70a, Rad17, Ssc4d, Or56b2, Ubr4, Macf1, Dctd, 1700021A07Rik, Mmachc,
Arf1, Gm3187, Nono, Clmp, Vmn2r57, Or4a27, Igkv8-21, Or4c111, Igkv5-43, Pygl, Foxp1, Or4c127, 4930544D05Rik, Or10al2, Plce1, Or5b122, Gm7964, Gm4782, Gm10941, Cyp2b19, Adam6a, Gm20939
